Chip-Seq Bmi1 Ring1B-Silenced C4-2 GSE97831 1
Homo sapiens, Enrichr library RNAseq Automatic GEO Signatures Human

Study: GSE97831
Set type: genes differentially expressed between conditions of a GEO RNA-seq study

Up-regulated or higher (250):
PDCD5, PDCD4, ORMDL3, NRAS, RPS8, H1-2, VPS25, ESF1, PSMC1P1, H2AZ1, ATP6V1E1, FAM162A, SINHCAF, UQCR10, GNG5, CHCHD1, RPL23A, ODC1, TRIAP1, NDUFB4, DMAC1, RPS12, TCP1, SDHD, RP11-1415C14.3,
TMEM87A, IMPDH1, RPL27, COA4, RPL39, HSPE1, MAOA, ENY2, STMN1, YBX1, SNRPD2, BRIX1, CDC23, TMEM45B, UBA3, NCBP2AS2, NIPSNAP3A, PLPP1, CENPN, RPL36A, APMAP, RPF1, GPATCH4, TXN, MRPS7,
PLEKHB2, STK39, SSB, ELL2, PSMD7, DBI, TMPRSS2, PGM3, GUCY1A1, ARG2, CAPZA1, SERF1B, TMSB10, HCCS, TBCA, AKTIP, HSBP1, HIGD1A, EIF2S1, IK, UBE2T, TRMT112, CCT8, HNRNPC, SNRPE,
CCDC59, SELENOH, SEM1, GAGE12F, VTA1, MIS18A, MRPL27, MRFAP1L1, DUS2, CCT5, RPS3, ENDOD1, CDKN1A, TOMM6, GNL3, SAP18, GTF3C6, H2BC11, RTCA, RBX1, CFAP298, RPL32, GAGE12G, OSTF1, SNRPD1,
HMGB1, HMGB2, RPS15A, SNRPB, PEX10, PDHX, RBM25, UQCRB, IAH1, LTAP1, ADAMTS1, COX7A2, NDUFB1, NDUFV2, CTD-3074O7.11, RPS27, RPL22, HMGB1P5, ATP6V1D, SLC39A1, LUC7L3, LY6E, TOMM5, IDH1, GTF2H2B,
MAGEA1, SMN1, ERH, RBM17, CCT6A, OSBPL10, PPIA, YIPF1, HSPD1, MYL12A, MYL6, PSMD8, COX7C, HADHB, ALCAM, RPS25, RPL36AL, UBE2D3, RPL35A, CBLN2, DPP4, COX17, ZFAND1, SEC23A, TMEM258,
ZNG1B, RNF7, TIMM17B, NSA2, RPL21, RPL27A, ATP5F1E, DDIT4L, CDC42SE1, EIF3C, PARK7, IER3IP1, AL513412.1, YRDC, ADAM9, RPS26, TVP23B, FKBP3, GLO1, ATP6V1G1, CAP1, CALM2, COXFA4, NMD3, TBPL1,
MPDU1, TXNDC17, NUCLEOLIN, SMIM26, CALU, SEC61G, SNRPC, GTPBP4, MAK16, PPP2R1B, SSBP1, SPRYD3, H3-3B, DEGS1, RPS27L, ATP5PB, MLLT3, SF3B6, POLE3, HINT1, NPM1, HNRNPA1, MYL12B, LDHB, LEO1,
CD9, KIF2C, RPS29, MRFAP1, NME1, PNN, RPL31, VDAC1, MPC2, SAT1, C6orf120, NDUFB2, RPL37, VBP1, POLR2G, BARD1, CALD1, SENP3-EIF4A1, CKS2, PLLP, TPM3, SNRPG, AP1S1, UQCRQ, ADIPOR1,
RPS17, MED8, MRPL15, MYO1B, GTF2H2, ANP32A, TCEAL4, LAMTOR3, EIF3A, BNIP2, AP1M2, NDUFS5, COMT, MRPL50, RPL38, PGK1, MRPL35, SERBP1, MAGEA12, ACTL6A, RPL30, RPS3A, SFT2D1, RPS7, HOXA10

Down-regulated or lower (250):
AAK1, ABCA2, ABCC1, AC010970.2, ADGRL1, ADNP, AGRN, AHNAK, AKAP11, ANKRD11, ANKRD30BL, ANTXR1, AP000769.1, APLP1, ARHGAP32, ARID1A, ARID1B, ASAP1, ATF7, ATN1, ATP11A, ATP2A2, ATXN2, ATXN2L, AUTS2,
BAG6, BAHCC1, BCL9L, BCOR, BCORL1, BICD1, BMPR2, BRD4, CACNB3, CASP2, CASZ1, CBL, CBX5, CCNK, CDR1, CELSR1, CELSR2, CHERP, CLEC16A, CMIP, COL12A1, CREB3L2, CREBBP, CRTC1, CTDNEP1,
CUX1, DIAPH1, DLGAP4, DROSHA, DSP, EFNA5, EGFR, EIF4EBP2, EP300, EP400, EPPK1, ERN1, FAM120C, FAM222B, FAM241A, FASN, FBRSL1, FCGBP, FOSL2, FOXP4, FOXRED2, FUS, GALNT7, GATAD2B, GRIN3A,
GSE1, HCFC1, HECTD4, HIP1, HIPK2, HNRNPD, HSPG2, HUWE1, INF2, INO80D, IQCN, IQSEC1, KCNN2, KDM6B, KIAA1217, KIAA1328, KIAA1549, KIAA1671, KMT2A, KMT2C, KMT2D, KMT2E, KREMEN1, LAMA5, LRP1,
LRRC37A3, LRRC37A4P, MAP1B, MBD6, MBTPS2, MDC1, MED12, MGRN1, MIDN, MKI67, MLXIP, MRTFB, MT-CO1, MT-CYB, MT-ND1, MT-ND2, MT-ND4, MT-ND4L, MT-ND5, MTATP6P1, MTCL2, MTDH, MTRNR2L1, NAV1, NCOA6,
NCOR2, NDST1, NF1, NFAT5, NFIC, NFIX, NHSL3, NOTCH1, NOTCH3, NOVA1, NPEPPS, NPIPB3, NPIPB5, NPTXR, OBSCN, PABIR2, PABPC1, PABPC1L, PACS1, PATL1, PAX1, PCBP2, PCNX3, PIK3CB, PIK3R2,
PLBD2, PLEC, PLXNA3, PLXNB3, POGZ, POLR2A, POM121, POM121C, PRDM2, PRKACA, PROSER1, PRPF8, PRR12, PRR36, PRRC2A, PRRC2C, PRUNE2, PTPN23, PTPRS, QSER1, R3HDM1, RAI1, RAPH1, RAVER1, RFX7,
RIPOR1, RMI1, RNF2, RNF213, RPRD2, RPSA, RREB1, SCAMP4, SEC16A, SELENON, SEMA4D, SEPTIN3, SETBP1, SETD1A, SETD1B, SETD5, SEZ6L2, SF1, SH3PXD2A, SHANK2, SKI, SLC36A1, SLC7A1, SLC9A1, SMG1,
SMG7, SON, SPEN, SRCAP, SRRM2, SSH2, SSPOP, STRADB, SYT7, SYVN1, TACC2, TANC2, TAPBP, TBC1D8B, TBL1X, TECRP1, TET3, TIMP2, TMEM131, TNC, TNRC18, TNS1, TOP1, TP53INP2, TPP1,
TRPS1, TRRAP, TTYH3, UBN2, UBQLN2, UBR4, USB1, USF3, USP14, VAMP2, VPS13C, WASF2, WIZ, WNK1, WNK2, WNT7B, YLPM1, ZBED3, ZCCHC14, ZFHX3, ZFP36L1, ZMIZ1, ZNF275, ZNF652, ZNF703
